Gene list: CPC008 A375 6H-BRD-K98173387-10.0
Species: Homo sapiens
Database: Enrichr library LINCS L1000 Chem Pert
Set type: genes differentially expressed after treatment with a drug or compound
Resource: https://clue.io/

Up-regulated or higher (22):
AASS, ACSL5, ANKRD12, APOC4, ARHGAP28, ATP6V0C, C6orf62, CACYBP, CAPRIN1, CD81, CENPM, CGGBP1, CLN3, CREM, DBT, DHRS12, ERAP1, GPATCH8, H2AC11, HIF1A, NPRL3, PTK2B

Down-regulated or lower (12):
- ASMT (acetylserotonin O-methyltransferase)
- TBC1D1 (TBC1 domain family member 1)
- IGHM (immunoglobulin heavy constant mu)
- GOLGA1 (golgin A1)
- LSM14A (LSM14A mRNA processing body assembly factor)
- CMAS (cytidine monophosphate N-acetylneuraminic acid synthetase)
- NR3C1 (nuclear receptor subfamily 3 group C member 1)
- DKK3 (dickkopf Wnt signaling pathway inhibitor 3)
- MICALL1 (MICAL like 1)
- WASHC3 (WASH complex subunit 3)
- KLHL26 (kelch like family member 26)
- ITCH (itchy E3 ubiquitin protein ligase)
